Organism: Homo sapiens
Source: Harmonizome dataset CMAP Signatures of Differentially Expressed Genes for Small Molecules
Set type: small molecule perturbation
Association: gene-small molecule associations by differential expression of gene following small molecule perturbation
Measurement: gene expression by microarray

Increased expression (99):
LSM14B HLCS TAOK1 GLYR1 TPK1 TPP1 RAB3B RDH5 ACTN2 SSX1 CLCA2 CASP10 RUFY3 TMEM120B FKBP10 CD82 SPTLC3 DNAAF11 IGFBP5 OTUD4 ZNF41 FAM186A PSD4 DTX2P1-UPK3BP1-PMS2P11 ADAM8
SCGB2A2 GABPA SYCP1 CYP2B7P TSPAN1 FBXW10B ARVCF LEPR PRKAR2A INTS1 ECPAS HNF1A PEX5 CRKL SLC48A1 PDGFRB KCNH2 AQP3 TDRKH ZBTB33 LRRFIP1 SOX9 VDR FAM13C ELP6
MAN2A2 GJA9 AKR1C2 JAM3 DLK2 MYL4 PCSK6 OR7A10 HBS1L BORCS6 ITGB6 WDR55 LAT2 CNOT3 S100A9 TM4SF1 TMPRSS2 IKZF1 PXDC1 PLLP MINK1 FAABTP MMP25 APLP2 ATAT1
TAF6L SLIT2 ELOVL5 ARHGEF2 ESR1 SERHL2 RPL18 INCENP FUT7 ZER1 CTDSPL SLC4A4 EML3 TOP3A NFKBIB NFATC3 ACSF2 ELL2 GSK3A MTHFR C8ORF60 PSG4 UBA6 MYLK

Decreased expression (99):
MAST3, SYCP2, R3HCC1L, THBS3, WDR4, NALF2, SLC35C1, ZNF212, ZNF492, PACS1, WLS, RPL23AP32, MBTD1, TCTN1, PIM2, RGP1, ZFYVE16, IPO8, ITGA5, RIBC2, ARHGEF6, GPX2, GRB7, ANXA2P3, RTL10,
ARID3A, RPUSD2, TRMT2A, LNPEP, ZMAT5, TBX19, NUP62CL, EXD3, OGDH, SLC20A2, CPOX, SMA4, CTSK, QTRT1, CDON, ATP8B2, IRF2BP1, BRAF, MRM1, CLSPN, PLEKHM2, PGPEP1, RHPN1-AS1, PCDHGB5, CISH,
H2AJ, TRIM5, CIC, CCDC25, PPP4R3B, CRYBG3, ZNF675, GALK1, GUSBP3, BICRA, F3, SPRYD7, ROBO1, DUSP2, SEMA4D, PLEKHA6, MTMR11, GAREM1, FBXO2, FAM169A, MMACHC, IRF6, WDR62, FLCN, SLC4A8,
GPATCH2L, DYRK3, CD302, PGP, STARD3, CLEC16A, TDRD1, DUSP8, TESK1, MAP3K6, OR7E47P, TRAF2, IFNA14, CGREF1, ZBED1, MICAL1, ZNF141, GID4, SPIDR, SH2D4A, DSCAM, FZD4, RNF2, IL15RA

Set: ramifenazone-7233
